CFI-400945
Homo sapiens, Enrichr library LINCS L1000 Chem Pert Consensus Sigs

Set type: genes differentially expressed after treatment with a drug or compound
Resource: https://maayanlab.cloud/sigcom-lincs/#/Download

Up-regulated or higher (250):
CD3D, ISG20, LY6D, SPRR1B, EIF5A, PYGB, RRS1, MFSD1, IL2RB, LTB, IL1B, IKBKE, FDX1, SLC2A5, ROBO1, SRGN, IGFBP6, CXADR, HILPDA, RGS13, CD8A, SNRPG, TMEM158, GRB7, HAPLN1,
ARPC5, CD3E, PAX5, RELB, RPS27L, HK2, GZMK, SPRR1A, CCL5, CXCL11, DSTN, DSP, TRAPPC3, CD247, RHCG, HACD1, CNR1, CCNB1, CLDND1, ICOS, IL2RG, MMD, SNAP25, NFE2L3, CA12,
VEGFA, CD40, BIRC3, DCSTAMP, TIGAR, CAMK2N1, PTGES, SLC16A1, LOXL2, SESN1, MARCKS, FN1, ZMAT3, WSB1, UGP2, COCH, NEBL, ITGAV, SPRR2B, F12, GINS1, HERPUD1, DSG3, S100P, MAL,
CD52, AIM2, TCL1A, KRT16, BPGM, SERPINB5, ITK, PCP4, RRAS2, PLEK2, MME, S100A7, FBN2, BANK1, ADAMDEC1, NELL2, CD81, SLC14A1, RIN2, PDGFA, EIF2S3, LYPD3, KRT8, LCK, LITAF,
SMAD1, TMEM243, RGS1, PLOD2, CD27, PCNA, TNC, GABRE, CKS2, CHST2, CCL19, NOX1, ITGB4, PI3, SFN, PFKP, EPHA2, GSPT2, TGFBI, TKT, TRIM22, TFF1, PCDH9, TYMS, DDB2,
AHNAK2, CXCL10, WASHC4, FRYL, PCLAF, TUBB6, MMP1, UPP1, PLS3, ZNF91, MS4A1, BNIP3L, TRIM16, CEMIP, COL9A3, RUBCNL, KRT13, RNF128, SLC26A3, LAMB3, TNFRSF12A, CD9, OFD1, CSTA, ABCC3,
OSBPL8, PRNP, PIM1, CA2, PDE8B, POU2AF1, MYBL1, PHLDA2, TCEA1, FADS3, HHEX, QPCT, GALNT7, GBP1, PHLDA1, IFRD2, RAD23B, PGAM1, ID3, TNFRSF10B, MMP12, SPIB, LAMC2, TESC, SPARC,
KRT6A, ARFGEF1, ADM, CEACAM5, SINHCAF, PIK3IP1, CD79B, ID1, ENTPD1, CYB5R2, NR3C1, PLCB4, BSG, TMCC2, SDC4, NRCAM, GMFB, FXYD3, KRT6B, MAP3K7CL, GJA1, FYB1, CXCL13, KRT7, PTPRCAP,
AMIGO2, KRT23, SLC2A1, PTGDS, CD2, MMP9, ANXA1, GPNMB, CD79A, PKIA, CHI3L2, KRT14, ADAM9, KRT81, TGFA, S100A10, GGH, IL32, TSHR, JCHAIN, BCL2A1, CXCL9, DEPP1, LRP4, CHGB,
CALML5, HIGD1A, IL7R, SAP30, GPX1, TG, GNG11, NLRP2, TCF7, CDKN1A, KCNN4, KRT15, NETO2, CTSB, LUM, SNX5, STK17A, MET, PHYH, GPRC5A, MT1X, SPOCK1, RFTN1, EVI2A, BASP1

Down-regulated or lower (245):
ABCC5, ABHD6, ADAR, ADCY9, ADD1, ADGRA3, ADGRF5, ADIPOR2, AEBP1, AHNAK, AIFM1, AKR1C3, ALB, ALDH1A2, ALDH6A1, ALDH8A1, ALDOB, ANKRD10, ANPEP, AP2A2, APOD, AQP1, ARID1A, ASRGL1, ASS1,
ATP1A1, ATP6AP1, B4GALT5, BCAM, BST2, CADPS2, CAPN2, CASP10, CASP2, CD1E, CD302, CD93, CDC42EP3, CDH11, CEACAM6, CEP70, CFB, CFI, CHKA, CILP, CLEC2B, COL18A1, COMP, COPS7A, CP,
CPB1, CPT1A, CPVL, CRABP2, CREB3L2, CRISP3, CTSO, CYP4B1, DAPK1, DCXR, DDAH1, DEFB1, DHCR24, DKK1, DPYSL3, ECI2, EHF, EIF4G3, ELN, ELOVL5, EMX2, EPHA4, EPHX1, ERBB4, ESR1,
ETV5, FAM117A, FBLN5, FBXL12, FGFR3, FNDC3A, FOLR1, FRY, FZD4, GAS1, GAS6, GCG, GLB1L2, GLUL, GPC3, GREB1, GSE1, GSTA1, GSTM3, HDLBP, HERC5, HIPK3, HOXC10, HOXC6, HOXD1,
ICMT, IDH1, IFI44, IFI44L, IFIT1, IFIT2, IFITM1, IFITM2, IFITM3, IFT122, IGF1, IL1R1, IMPA2, INSR, IQCE, IRAK1, IRX5, ISG15, KAZN, KLHDC10, KLHL23, KLK11, KRT19, LAPTM4B, LMAN1,
LPCAT1, LYPD1, LYVE1, MAMLD1, MAOB, MDK, MECOM, MECP2, MEIS1, MEIS2, METTL17, MLPH, MN1, MRPS30, MS4A4A, MSLN, MUC16, MX1, MXRA5, MYH11, MYO1F, NAXD, NBPF10, NDNF, NFATC3,
NHERF1, NLGN4X, NOTCH2NLA, NOTCH3, NPTX2, NQO2, NR2F2, NR4A2, NSF, NSG1, NXF1, OLFM1, OSR2, OVGP1, OXA1L, PAK1, PCDH7, PCSK1N, PDGFRL, PDP1, PDZK1, PGC, PIPOX, PLA1A, PLAC8,
PODXL, PPP2R5C, PROM1, PTGIS, PTGS2, QDPR, QPRT, RAB20, RBP1, RC3H2, REC8, RERE, RGCC, RGL1, RHOBTB3, RNASE1, RXYLT1, SCGB1A1, SCGB1D2, SCGB2A1, SDC3, SDHA, SEC16A, SELENOP, SERPINA5,
SERPINB6, SFRP4, SFTPA2, SFTPC, SFTPD, SH3BP4, SLC12A7, SLC15A2, SLC2A10, SLC35E2B, SLC37A4, SLC44A4, SLC7A8, SLC7A9, SLIT2, SORD, SOX17, SPEN, SPON1, SPRY1, SRPRA, SST, STARD7, SYNJ2BP, TBC1D16,
TECR, TGFBR3, TIMM17B, TMSB15A, TNFAIP6, TPPP3, TRIB2, TSPAN7, TSPAN8, TTR, TXNIP, VAMP2, VSIG4, VTCN1, WASL, WFDC2, WLS, WT1, ZC3HAV1, ZCCHC14
